Organism: Homo sapiens
Source: Harmonizome dataset Tahoe Therapeutics Tahoe 100M Perturbation Atlas
Set type: drug perturbation
Association: gene-drug perturbation associations by differential expression of gene following drug perturbation
Measurement: gene expression by RNA-seq

Increased expression (100):
- SLC12A2 (solute carrier family 12 member 2)
- CEMIP (cell migration inducing hyaluronidase 1)
- HSP90AA1 (heat shock protein 90 alpha family class A member 1)
- FAT1 (FAT atypical cadherin 1)
- SPTBN1 (spectrin beta, non-erythrocytic 1)
- MYO1E (myosin IE)
- GAPDH (glyceraldehyde-3-phosphate dehydrogenase)
- EXT1 (exostosin glycosyltransferase 1)
- ACTG1 (actin gamma 1)
- AHNAK (AHNAK nucleoprotein)
- TPT1 (tumor protein, translationally-controlled 1)
- LOC112694756 (uncharaterized LOC112694756)
- MYH9 (myosin heavy chain 9)
- ONECUT3 (one cut homeobox 3)
- HSPA8 (heat shock protein family A (Hsp70) member 8)
- KRT8 (keratin 8)
- VCL (vinculin)
- FHIT (fragile histidine triad diadenosine triphosphatase)
- ATP1B1 (ATPase Na+/K+ transporting subunit beta 1)
- H1-4 (H1.4 linker histone, cluster member)
- KRT18 (keratin 18)
- EGFR (epidermal growth factor receptor)
- MUC13 (mucin 13, cell surface associated)
- PITPNC1 (phosphatidylinositol transfer protein cytoplasmic 1)
- KLF5 (KLF transcription factor 5)
- PPP3CA (protein phosphatase 3 catalytic subunit alpha)
- SPTAN1 (spectrin alpha, non-erythrocytic 1)
- NFAT5 (nuclear factor of activated T cells 5)
- HNRNPA2B1 (heterogeneous nuclear ribonucleoprotein A2/B1)
- H1-0 (H1.0 linker histone)
- GMDS (GDP-mannose 4,6-dehydratase)
- DYNC1H1 (dynein cytoplasmic 1 heavy chain 1)
- PLEC (plectin)
- LMO7 (LIM domain 7)
- SLC38A2 (solute carrier family 38 member 2)
- SMYD3 (SET and MYND domain containing 3)
- HSPD1 (heat shock protein family D (Hsp60) member 1)
- ASPH (aspartate beta-hydroxylase)
- DSPP (dentin sialophosphoprotein)
- TUBB4B (tubulin beta 4B class IVb)
- PRKDC (protein kinase, DNA-activated, catalytic subunit)
- LPP (LIM domain containing preferred translocation partner in lipoma)
- MYO5B (myosin VB)
- RPL3 (ribosomal protein L3)
- CD44 (CD44 molecule (IN blood group))
- PTPRK (protein tyrosine phosphatase receptor type K)
- CD55 (CD55 molecule (Cromer blood group))
- SVIL (supervillin)
- HSP90AB1 (heat shock protein 90 alpha family class B member 1)
- APP (amyloid beta precursor protein)
- MBNL1 (muscleblind like splicing regulator 1)
- ACTN4 (actinin alpha 4)
- PKM (pyruvate kinase M1/2)
- MPRIP (myosin phosphatase Rho interacting protein)
- HSPA5 (heat shock protein family A (Hsp70) member 5)
- LGR4 (leucine rich repeat containing G protein-coupled receptor 4)
- IMMP2L (inner mitochondrial membrane peptidase subunit 2)
- NRXN3 (neurexin 3)
- SOX9 (SRY-box transcription factor 9)
- MACF1 (microtubule actin crosslinking factor 1)
- TSC22D1 (TSC22 domain family member 1)
- NAB1 (NGFI-A binding protein 1)
- MYH14 (myosin heavy chain 14)
- ALCAM (activated leukocyte cell adhesion molecule)
- PTGES3 (prostaglandin E synthase 3)
- AGAP1 (ArfGAP with GTPase domain, ankyrin repeat and PH domain 1)
- NEDD4L (NEDD4 like E3 ubiquitin protein ligase)
- MED13 (mediator complex subunit 13)
- TBC1D8 (TBC1 domain family member 8)
- AKAP13 (A-kinase anchoring protein 13)
- RPS8 (ribosomal protein S8)
- AFF1 (ALF transcription elongation factor 1)
- PDLIM5 (PDZ and LIM domain 5)
- SEPTIN9 (septin 9)
- ABR (ABR activator of RhoGEF and GTPase)
- PDZD8 (PDZ domain containing 8)
- RPS12 (ribosomal protein S12)
- SYNE2 (spectrin repeat containing nuclear envelope protein 2)
- OSBPL10 (oxysterol binding protein like 10)
- PTPRG (protein tyrosine phosphatase receptor type G)
- H1-2 (H1.2 linker histone, cluster member)
- EIF4G3 (eukaryotic translation initiation factor 4 gamma 3)
- CADPS (calcium dependent secretion activator)
- SLC7A1 (solute carrier family 7 member 1)
- SAMD5 (sterile alpha motif domain containing 5)
- DDX5 (DEAD-box helicase 5)
- ERRFI1 (ERBB receptor feedback inhibitor 1)
- HIVEP2 (HIVEP zinc finger 2)
- RPLP1 (ribosomal protein lateral stalk subunit P1)
- PTPRB (protein tyrosine phosphatase receptor type B)
- HSP90B1 (heat shock protein 90 beta family member 1)
- FLNA (filamin A)
- SQSTM1 (sequestosome 1)
- EIF4A2 (eukaryotic translation initiation factor 4A2)
- CTBP2 (C-terminal binding protein 2)
- ECT2 (epithelial cell transforming 2)
- CCSER1 (coiled-coil serine rich protein 1)
- SMAD3 (SMAD family member 3)
- SMAD2 (SMAD family member 2)
- CALM1 (calmodulin 1)

Decreased expression (100):
- MUC6 (mucin 6, oligomeric mucus/gel-forming (gene/pseudogene))
- MUC5AC (mucin 5AC, oligomeric mucus/gel-forming)
- NDRG1 (N-myc downstream regulated 1)
- PTMA (prothymosin alpha)
- TMSB10 (thymosin beta 10)
- GOLGA4 (golgin A4)
- NPSR1 (neuropeptide S receptor 1)
- ESYT2 (extended synaptotagmin 2)
- RBPJ (recombination signal binding protein for immunoglobulin kappa J region)
- PHLDA1 (pleckstrin homology like domain family A member 1)
- P4HA1 (prolyl 4-hydroxylase subunit alpha 1)
- PABPC1 (poly(A) binding protein cytoplasmic 1)
- MON2 (MON2 regulator of endosome-to-Golgi trafficking)
- FTH1 (ferritin heavy chain 1)
- GCC2 (GRIP and coiled-coil domain containing 2)
- SLC7A11 (solute carrier family 7 member 11)
- CALB1 (calbindin 1)
- TNS4 (tensin 4)
- PPARG (peroxisome proliferator activated receptor gamma)
- FAM13A (family with sequence similarity 13 member A)
- RNF145 (ring finger protein 145)
- UBA6 (ubiquitin like modifier activating enzyme 6)
- ITGB4 (integrin subunit beta 4)
- AKAP9 (A-kinase anchoring protein 9)
- SLC35A3 (solute carrier family 35 member A3)
- FBXW7 (F-box and WD repeat domain containing 7)
- HMGA1 (high mobility group AT-hook 1)
- SEC31A (SEC31 homolog A, COPII component)
- MUC17 (mucin 17, cell surface associated)
- PTEN (phosphatase and tensin homolog)
- MDM2 (MDM2 proto-oncogene)
- MMAB (metabolism of cobalamin associated B)
- KDM7A (lysine demethylase 7A)
- CD46 (CD46 molecule)
- ANXA2 (annexin A2)
- BIRC6 (baculoviral IAP repeat containing 6)
- FOS (Fos proto-oncogene, AP-1 transcription factor subunit)
- EXOC1 (exocyst complex component 1)
- VEGFA (vascular endothelial growth factor A)
- KLF3 (KLF transcription factor 3)
- MUC5B (mucin 5B, oligomeric mucus/gel-forming)
- GFPT1 (glutamine--fructose-6-phosphate transaminase 1)
- CCNY (cyclin Y)
- DERA (deoxyribose-phosphate aldolase)
- TFF3 (trefoil factor 3)
- PTPN12 (protein tyrosine phosphatase non-receptor type 12)
- ZNF292 (zinc finger protein 292)
- GPHN (gephyrin)
- NCOR1 (nuclear receptor corepressor 1)
- RAB6A (RAB6A, member RAS oncogene family)
- PCCA (propionyl-CoA carboxylase subunit alpha)
- BTBD9 (BTB domain containing 9)
- NALF1 (NALCN channel auxiliary factor 1)
- SBF2 (SET binding factor 2)
- SREBF2 (sterol regulatory element binding transcription factor 2)
- RAB5A (RAB5A, member RAS oncogene family)
- MBNL2 (muscleblind like splicing regulator 2)
- BCAT1 (branched chain amino acid transaminase 1)
- BRWD1 (bromodomain and WD repeat domain containing 1)
- INSIG1 (insulin induced gene 1)
- SCD (stearoyl-CoA desaturase)
- TMF1 (TATA element modulatory factor 1)
- GPCPD1 (glycerophosphocholine phosphodiesterase 1)
- KMT2E (lysine methyltransferase 2E (inactive))
- PCBP2 (poly(rC) binding protein 2)
- WASF2 (WASP family member 2)
- USP3 (ubiquitin specific peptidase 3)
- ZMYM2 (zinc finger MYM-type containing 2)
- IBTK (inhibitor of Bruton tyrosine kinase)
- RBCK1 (RANBP2-type and C3HC4-type zinc finger containing 1)
- AP3B1 (adaptor related protein complex 3 subunit beta 1)
- COG5 (component of oligomeric golgi complex 5)
- NBAS (NBAS subunit of NRZ tethering complex)
- SETD5 (SET domain containing 5)
- THOC2 (THO complex subunit 2)
- GSK3B (glycogen synthase kinase 3 beta)
- ITFG1 (integrin alpha FG-GAP repeat containing 1)
- METTL15 (methyltransferase 15, mitochondrial 12S rRNA N4-cytidine)
- ARF4 (ARF GTPase 4)
- DDB2 (damage specific DNA binding protein 2)
- ZFAND3 (zinc finger AN1-type containing 3)
- MUC2 (mucin 2, oligomeric mucus/gel-forming)
- PHKB (phosphorylase kinase regulatory subunit beta)
- TMEM41B (transmembrane protein 41B)
- SRP54 (signal recognition particle 54)
- DLG1 (discs large MAGUK scaffold protein 1)
- P4HB (prolyl 4-hydroxylase subunit beta)
- COPA (coat protein complex I subunit alpha)
- RAB1A (RAB1A, member RAS oncogene family)
- FERMT1 (FERM domain containing kindlin 1)
- TMEM165 (transmembrane protein 165)
- PRSS3 (serine protease 3)
- MED13L (mediator complex subunit 13L)
- LMAN1 (lectin, mannose binding 1)
- CNOT2 (CCR4-NOT transcription complex subunit 2)
- HMGCS1 (3-hydroxy-3-methylglutaryl-CoA synthase 1)
- FNBP1L (formin binding protein 1 like)
- KMT2C (lysine methyltransferase 2C)
- SCFD1 (sec1 family domain containing 1)
- CARD16 (caspase recruitment domain family member 16)

Set: Lidocaine (hydrochloride)_LS 180
Lidocaine (hydrochloride) perturbation in LS 180 cell line (Tahoe Therapeutics)
